Set: BA-92-CZ75_10uM
Species: Homo sapiens
Database: Harmonizome dataset NIBR DRUG-seq U2OS MoA Box Gene Expression Profiles
Description: Dose=10uM (Novartis)
Set type: drug perturbation
Association: gene-drug perturbation associations by differential expression of gene following drug perturbation
Measurement: gene expression by RNA-seq

Increased expression (231):
S100A6, SQSTM1, MS4A15, ITM2C, FTH1, RASSF6, ATP6V0B, BLVRB, TRIP6, IFI30, RPL13A, NPC2, BEST1, FTL, RNASEK, RARRES2, CD63, RAMP3, EGFL7, LTB, MVP, FAU, TNNI3, UPP1, NT5DC4,
TRMT112, AVPI1, KRT17, RPS5, RPS27, SH3D19, AKR1A1, DDIT4, CSTB, SCD, SAT2, SNX8, CCL2, BLOC1S1, SSC4D, ZNF114, SMIM29, UBA52, COPRS, RPS18, RPL28, GABARAP, CLTA, FAM50A, C19orf33,
FAM167B, POMZP3, SCAND1, DHCR7, NUPR1, CUTA, GAPDH, CYSTM1, COX6B1, RPL18, PSMB8, MVD, CXCL14, DIRAS2, RPL18A, RPS15, DCDC2C, VAT1, NEURL1, GDF15, SAA2, RABAC1, RPLP2, AIG1, CTSA,
ASAH1, GRN, NINJ1, BAX, PEPD, ROMO1, RPS11, KRT18, EEF1D, CORO1B, QPRT, CDPF1, MZT2B, KCNQ1, GPX4, RPLP1, S100A11, SLC25A6, RPL31, CEBPD, TNNI1, NDUFB9, PPY, HTR3A, ATF4,
GPNMB, ECI1, HSD17B10, CREG2, ERG28, RPL37A, HMOX1, SH2D5, SERF2, CRYAB, RPL37, PCYT2, KRT15, CERS4, LGALS1, TMEM86A, TPST1, RPL36, ALPP, PTP4A3, RPL15, RPL38, LAGE3, MRPL13, SLC66A1,
RPS3, COMTD1, COX4I1, CD70, RPL10A, AK5, DBI, TIRAP, GADD45GIP1, VEGFB, STX3, NEURL3, HSD17B14, NNMT, NOSIP, CST3, LGALS3, R3HCC1, ALKBH7, HAGHL, HLA-E, WIPI1, FDFT1, SELENOP, LAMTOR1,
LAMA1, GALE, AKR7A2, TRIM47, CTSS, SYTL1, TCEAL7, HRK, NDUFB7, LAMTOR4, SMOC1, MRNIP, SPNS1, PAFAH1B3, CHCHD5, RACK1, C3, DPM3, OPTN, MVK, FKBP2, RPL32, DDIT3, MAGED2, LMBR1,
POLR2L, LMNA, COX6A1, VCX, RPS21, PUSL1, CTSD, GNPDA1, AFF3, FLYWCH1, KRT8, APRT, COPE, HS1BP3, S100A9, SLC38A6, PFDN5, AMDHD2, IFI27L1, FASN, GUK1, HMSD, RPS28, HPS1, YIF1B,
AGTRAP, IFI27L2, KRT14, VPS28, NAPSA, CFAP57, TOLLIP, GULP1, ICAM1, TMEM219, SFTPA2, CCN3, LIN37, TSPAN10, NME1-NME2, SMDT1, RPS7, FAHD2B, GRINA, BAAT, COMMD4, NENF, DPP7, ATP6V0E1, TKTL1,
RTN4RL2, ADRM1, C6orf15, PDLIM4, BAG1, NAT14

Decreased expression (140):
ID1, CLPTM1L, SERPINE1, DHRS2, PMEPA1, ID3, TPM1, RRM2, TGM2, COTL1, JPT1, MYEOV, TUBA4A, EDN2, HNRNPAB, EIF3B, TAGLN, POTEF, CCN2, AMIGO2, ACTG1, RAN, COL4A2, CPA4, CALM2,
PSMD2, FHL2, HNRNPD, TUFT1, NPPB, EWSR1, GLS2, PCLAF, KRT81, SFPQ, RBM3, UBE2C, MTHFD2, FSTL1, HRNR, DOCK2, DNAJC5, STMN1, MCM3, TGFBI, ILF2, CENPM, ACKR3, DCBLD1, TFDP1,
ITGB5, TAGLN2, LTBP3, FUS, ZMPSTE24, PHLDB2, CHST14, COL1A1, KCNMA1, XRCC6, HSP90AB1, PTPRN, BIRC7, TRIO, PPP4R3A, CAV1, PPM1G, CSE1L, CTPS1, LONP1, GNB1, CKAP4, SUMO2, LOXL1, CSNK2A2,
RNPS1, DNAJB2, ARF3, CALU, CDCA8, SPARC, CNOT9, PFDN1, CIRBP, PTCD3, SEMA7A, CCDC80, GINS4, GOPC, NEMP2, BCL11A, SRSF9, SF3B3, SIVA1, CLU, BIRC5, KRTAP2-3, ANXA8L1, TCP11L1, CCNE1,
CDCA4, KRT80, AURKA, PARN, GID8, GPN1, PLRG1, TBCD, YWHAE, ANXA2, USP7, GADD45B, RAB34, HNRNPA1, CENPN, ARMCX2, AKR1B1, CGB8, TUBB, MT2A, KPNB1, UNKL, NDUFAF8, SRSF7, IGF1R,
DKC1, FSTL3, MFAP2, DTYMK, TOP2A, VAT1L, EIF4G2, BZW2, PCNT, CDH4, YWHAH, FKBP4, MYC, ERH, UBE2N
